Organism: Homo sapiens
Source: Enrichr library LINCS L1000 Chem Pert
Set type: genes differentially expressed after treatment with a drug or compound
Resource: https://clue.io/

Up-regulated or higher (43):
NRTN, PLXNA1, KERA, SLC30A10, SIGLEC8, SOD2, MARS1, DUSP7, RFX1, ADRA1A, PLSCR2, PRX, NCK1, MLEC, SPINK2, APOOL, KDM4A, SSTR3, ITPK1, PPP1R14B, ITGBL1, NRSN2, PMS2P5, RIMS2, CUL5,
SLC29A1, PLEKHH3, SRC, PRPF4, TM4SF1, PLXDC1, AURKA, PTMA, SLC22A1, RPL18, SLC3A2, TAPBPL, SPICE1, CUL4B, LSM14A, TBC1D1, NRXN3, NR0B2

Down-regulated or lower (15):
- ADGRB1 (adhesion G protein-coupled receptor B1)
- ATAD2 (ATPase family AAA domain containing 2)
- BAHD1 (bromo adjacent homology domain containing 1)
- BCAT2 (branched chain amino acid transaminase 2)
- BIN1 (bridging integrator 1)
- CASP10 (caspase 10)
- COBLL1 (cordon-bleu WH2 repeat protein like 1)
- CUL5 (cullin 5)
- GULP1 (GULP PTB domain containing engulfment adaptor 1)
- HADHA (hydroxyacyl-CoA dehydrogenase trifunctional multienzyme complex subunit alpha)
- ILK (integrin linked kinase)
- NT5DC2 (5'-nucleotidase domain containing 2)
- PSMB10 (proteasome 20S subunit beta 10)
- TBC1D31 (TBC1 domain family member 31)
- WNT6 (Wnt family member 6)

Set: CPC015 MCF7 6H-bongkrekic acid-10.0
